Gene list: Runx1 KO mouse GSE34292 sample 2396
Species: Mus musculus
Database: Enrichr library Gene Perturbations from GEO
Study: GSE34292
Set type: genes differentially expressed after knockdown, knockout, mutation or overexpression of the named gene
Resource: http://www.ncbi.nlm.nih.gov/geo/

Up-regulated or higher (347):
Creld2, Serp1, Cilp, Clca4a, Mst1, Pnliprp2, Gpx2-ps1, Igkv3-4, Igkv4-86, Ces1c, Pla2g4c, Capn9, Trat1, Acot13, Mfsd2a, St3gal6, Idi1, Pramel25, Aqp4, Saa2, Slco4a1, Or6c216, Ifit1bl1, Kdelr3, Fkbp11,
Ang2, H2-Eb1, Lyz1, Thbs4, Clps, Bhlha15, Exo1, Sp140l2, Lax1, H2ax, LOC382693, Gm8221, Mptx1, Bmal2, Iglc3, Synm, Mrc1, Bag1, Rnase2a, Tnip3, Stat2, Myo1g, Wdfy4, Clec10a, Mthfd2,
Gpr176, Pycr1, Igkv4-72, Cd53, Ly6a, Aif1, Dmp1, Cd79b, Igkv9-120, Tent5c, Slc22a1, C030006F08Rik, Lbh, Apol7c, Hsph1, Coro1a, Grpr, Sprr2h, Arhgdib, Ly6c1, Farsb, Cd48, Mlph, Cd2, Gpr15,
Igh-V10, Asns, Ceacam12, Spink4, Cd177, Gmds, Duox2, Rasa4, Ddb1, Pou2af1, V165-D-J-C mu, Sec11c, Gbp4, Ero1a, Ms4a6b, Chac1, Ly6k, Cxcl14, Igkv4-53, Reg4, Gata3, Serpina3n, Hvcn1, Mmp13, Gml,
Igkv4-57-1, Ly86, Rab15, Slc1a1, Sval1, Reg3b, Igkv14-111, Chaf1a, Sycn, Mcm2, Stxbp1, Egln3, Klra21, Dnase1l3, Scgb2b20, Kcnmb4os2, Ly6m, Banp, Clca1, Lcp1, Slc1a4, Kifc1, Igkv10-96, Pigr, Lypd2,
Med4, Ang, Snd1, Hoxb13, Etv4, Phgdh, Foxq1, Tnfrsf13c, Prg3, Derl3, Arhgap25, Hspa5, Pla2g5, Anxa13, Ly6c2, 6030487A22Rik, Ccl8, Ighv14-4, Bhmt2, Csf2rb2, Ang4, Saa3, Bcl2a1b, Slc5a8, Fn1,
Clca2, Wnt2, Fcgr2b, Igkv13-84, Myo18b, Col6a5, Pirb, Efemp1, Gadd45g, C4bp, Aqp8, Nme1, Gpx2, Itgal, St3gal4, Rasd1, Itgb7, Trabd, Pdia6, Srgn, Igkv4-91, Aldh1l2, Arhgap30, Slfnlnc, Retnlg,
Trpv6, Me1, Adm, Serpina3g, Nt5e, Ndufs1, LOC672450, Hcrtr1, Col5a2, Hif1a, Pbk, 4930581F22Rik, Or51a5, Tmbim4, Pcsk9, Fbln2, Platr20, F13a1, Serpini2, Gpd2, Rars1, Retnlb, Qsox1, Cd74, Tnfrsf17,
Pnliprp1, Mx1, Fcgr3, Pf4, Cd55, Spta1, Adgrf1, Lgals12, Manf, Napsa, Atp12a, Grp, Ang3, Gfi1, Jchain, Nfil3, Dkkl1, Tyrobp, Fcgbp, Ighg, Sp9, Igkv1-117, C1qc, Lrr1, Tmem52b,
Ighm, Gsdmc3, Smpdl3b, Krtap21-1, Sema7a, Ighv5-17, Noxa1, B3gnt5, Gsdmc2, Myrip, Ighv1-77, Usp18, Frmd3, Or4c121, Zc3h12a, Psat1, Igkv6-20, Cks1b, Il1rl1, Evx1, Chst13, Pla2g2a, Lman2, Aldh18a1, Tmem267,
H1f0, Igh-VJ558, Lce3c, Igkv4-55, Kifc5b, Reg3g, Ms4a6d, Cd209d, Mcpt4, Loxl2, Adgre1, Igh-V7183, Map4k1, Ighv1-19, Gm5547, Igkv6-14, Ighv6-6, Igkv8-19, Sfrp4, Npl, Clec4a3, P2ry10, Duoxa2, A830091E24, Ncapg2,
Dynll1, Lrrc59, Mgl2, Gsdmc, Saa1, Ccl11, Slc7a5, Nckap1l, Cebpd, Spcs3, Selplg, Oosp1, Glipr1, CLCA4, Ccl9, Lyz2, Speer6-ps1, Sdf2l1, Lrmda, Ceacam10, Igk-V21, Tnfrsf13b, Cd52, Unkl, Spink1,
Gsdmcl-ps, Calcb, Cnn1, Scin, Ccr10, Evi2a, Igkv8-16, Matn2, Mcpt1, Igkv4-59, Igh-VX24, Plet1, Il5ra, H2-Aa, Pld4, Bag2, Retnla, Itln1, Fam72a, Ighv1-54, Slc35f2, Pik3cg, Serpina3f, Wee2, Nmu,
Ly6d, H2-Ab1, Phlda1, Fam221a, Fen1, Apoh, Gpr34, Prss53, Slc35b1, St3gal1, Ighv1-47, Gbp6, Tg, Rnase6, C1qa, Antkmt, Crisp3, Prl2a1, Ssr2, Mmp9, Sprr2k, Sprr1a

Down-regulated or lower (251):
1600029O15Rik, 2200002D01Rik, 2200002J24Rik, 2510022D24Rik, 4930452A19Rik, 4930526I15Rik, 5330437M03Rik, 5730419F03Rik, 5730521K06Rik, 6530411M01Rik, A530016L24Rik, Abcb1a, Abcb1b, Abcg5, Ace2, Acox2, Actb, Adam18, Adgrg2, Adipoq, Adra2a, Agmat, Agr3, Agxt, AI987944,
Aicda, Akr1b7, Akr1b8, Akr1c18, Akr1d1, Aldh1a1, Ambp, Amfr, Amn, Angptl4, Ankrd37, Ankrd53, Aoc1, Aplp1, Apobec4, Apoc1, Apol6, Arg2, Art2a, Aspa, Aspg, AY036118, Azgp1, Best2, Bglap,
Bglap3, Bkgd, Blvrb, Bmp3, Btnl1, Ca1, Ca7, Cbr1, Ccl25, Cd300lf, Cd7, Cdh3, Cdkn1c, Ces1e, Ces1f, Ces1g, Ces2a, Ces2f, Cfd, Chga, Cimap1b, Ckmt2, Cmbl, Col8a1, Commd5,
Cox7a1, Crip1, Csta2, Ctnnd2, Cubn, Cyp2c29, Cyp2c40, Cyp2c55, Cyp2d26, Cyp2f2, Cyp2s1, Cyp3a11, Cyp3a13, Cyp3a16, Cyp3a44, Cyp4b1, D630004D15RIK, Defb37, Dio1, Dio3, Dipk2b, Gpt, Drc1, Edn1, Eif2s3y,
Entpd5, Ephx2, Fabp1, Fbxl20, Ffar4, Fmo5, Frs3, Gal, Gal3st2, Garin5a, Gdpd2, Gm3625, Gm5617, Gm5766, Gpatch1, Gsdma, Guca2a, H2-Q1, H2-T13, H2bc4, H60c, Hao2, Hc, Hcst, Hkdc1,
Hoxd10, Hp, Hpgd, Hsd17b2, Hyi, Ido1, Irf7, Isx, Itpka, Kcne2, Rbp2, Kdm5d, Klhdc9, LOC100502592, Lpl, Lrp12, Lrrc19, Lypd8l, Lyzl4, Mab21l4, Mal, Mfsd6l, Mgst2, Mier3, Mrap,
Ms4a5, Mt1, Mt2, Mycbpap, Myh7, Necab1, Neu1, Nhsl3, Nqo1, Nrp2, Nts, Oma1, Optc, Or2m13, Or5w20, Or6c66b, Padi2, Pbld1, Pbld2, Pdk4, Ggt1, Pisd-ps3, Pla2g12b, Plekhg6, Plin1,
Plscr1l1, Ccn3, Ppfia3, Ppy, Prap1, Prdm11, Prss23, Prxl2b, Rabgef1, Reg3a, Retreg1, Rhbg, Rimkla, Rorc, Rps15a-ps4, S100g, Samd15, Sardh, Scd1, Sct, Selenbp1, Selenbp2, Selenop, Serpina3b, Shisa3,
SIGLEC5, Sis, Slc10a2, Slc16a11, Slc16a9, Slc22a4, Slc2a6, Slc30a10, Slc35e3, Slc37a2, Sat2, Slc40a1, Slc46a1, Slc47a1, Slfn3, Smarcc2, Smim5, Sowaha, Speer4d, Speer5-ps1, Spint2, Stk17b, Stra6, Sult1a1, Sult1d1,
Sult2a8, Tescl, Tgm3, Thnsl2, Timm10b, Tmem171, Tmem35a, Tmem82, Tmigd1, Tmt1b, Tnnt1, Tph1, Traf1, Trim55, Trpm6, Tssk6, Ttll6, Ugdh, Unc93a, Vnn1, Wfdc2, Xlr3c, Xlr4b, Yipf5, Zdhhc19,
Zfp979
